Gene list: ACADM
Species: Homo sapiens
Database: Harmonizome dataset CM4AI KOLF21J CRISPRi Gene Perturbation Atlas
Description: acyl-CoA dehydrogenase, C-4 to C-12 straight chain. This gene encodes the medium-chain specific (C4 to C12 straight chain) acyl-Coenzyme A dehydrogenase. The homotetramer enzyme catalyzes the initial step of the mitochondrial fatty acid beta-oxidation pathway. Defects in this gene cause medium-chain acyl-CoA dehydrogenase deficiency, a disease characterized by hepatic dysfunction, fasting hypoglycemia, and encephalopathy, which can result in infantile death. Alternatively spliced transcript variants encoding different isoforms have been found for this gene. [provided by RefSeq, Jul 2008] (NCBI Entrez Gene Database, 34)
Set type: gene perturbation
Association: gene-gene perturbation associations by differential expression of gene A following perturbation of gene B
Measurement: gene expression by RNA-seq

Increased expression (241):
TLE6 OR52A5 SPINK1 ADRB2 GFRA3 TNNI1 TM4SF1 PNMA5 AZGP1 CLEC19A C8orf48 SLC46A2 SERPINA11 GPR52 PTPRQ RHOXF2 NCAN HHEX SLC22A16 TSSK4 SIX3 CLEC12A SLC5A9 WDR81 EPB42
LRRC52 MYO1G CYP27B1 OVCH1 C2orf78 GPAT2 PROM2 WAS PASD1 NLRP1 GALNT9 COXFA4L2 GNRHR S100A2 MTTP PDE7B SIGLEC5 NFAM1 ARHGEF15 USP50 CRX CLEC5A OCSTAMP C8orf74 CHRDL2
PCDHB10 CIMIP4 ERVW-1 ELFN2 ELFN1 GBP3 ADGRG3 HOXC13 STMN4 FIMP1 FMO3 SMPX SELP DERPC TMEM275 LOC124906010 H2BC12L HOATZ CFAP107 CFAP97D1 H2BC3 CFAP100 TAFA3 JAML CFAP119
SLC25A2 MYEOV C7orf57 MYOG C6orf118 AWAT1 SIM2 CATSPER3 CKM THPO DAO CLDN2 ALG10B PP2D1 SAMD11 MYPN OR52E5 ARL14EPL OR7D2 OSTN MOV10L1 ASIC3 GPR85 TAS1R1 STARD6
CCDC17 TMIGD2 CTSS RPA4 PENK LYZ SIGLEC15 BRDT RFPL1 LCT PCDHAC1 GBA3 NOBOX CALML6 SLFN12L DAW1 ZMYND12 CIDEA TBPL2 ADGRD1 RASL11A RGSL1 KLHL6 RRH PPP1R14D
SLCO2B1 PRR35 HK3 TTC16 PABPN1L SIRPD ARL13A EVPLL AQP4 CAMK2A ZGLP1 INHA PLET1 TAPBPL MAB21L1 TMEM139 TEX12 CIB4 ADAM12 ALLC PSMA8 CCDC166 PRSS41 PTCRA ERICH6B
FAM151A TMPRSS12 FKBP1C PADI6 OR10G3 PHOX2A ADRA1B RIIAD1 GOLGA8H BHLHA15 NPY2R CYP2W1 TMEM86B TM4SF19 CHRM4 MC5R KAZN LDLRAD2 INSM1 CLEC1A CD28 ALDH1B1 FADS6 MYADML2 GAS2L2
OPTC OR56B1 RNF222 HELLS PTGES3 CD36 DCAKD PSMB2 OGN ZNF589 INPPL1 GCC2 EPO COQ4 SFXN5 DCTPP1 NR2F6 C1GALT1 TTLL6 RIMOC1 SEMA6D DBNDD1 KIAA1586 TPD52L1 ZNF821
TOMM22 TBX3 SLC25A21 TRMT112 FAM76B LRRFIP1 COMMD7 SHMT2 RET MYL12A GPAA1 MED19 LZTS1 EIF3D GIT1 PHC2 RAB27B SHLD3 MINDY4B RASGRF1 SLC45A1 GOLGA2 EBF1 HTRA3 PACSIN1
PELI2 TSPAN33 SORBS1 CBX5 ATP8B1 RABGAP1 ZNHIT6 RPL39L PLOD1 H2AZ1 NUBPL ANGPTL7 SNIP1 RPAP2 GSE1 DTNA

Decreased expression (124):
- OSMR (oncostatin M receptor)
- ESS2 (ess-2 spliceosome associated protein)
- IL17RC (interleukin 17 receptor C)
- BTLA (B and T lymphocyte associated)
- SHROOM1 (shroom family member 1)
- SCT (secretin)
- FSD1 (fibronectin type III and SPRY domain containing 1)
- FOSL2 (FOS like 2, AP-1 transcription factor subunit)
- CALM3 (calmodulin 3)
- EPG5 (ectopic P-granules 5 autophagy tethering factor)
- RIPK1 (receptor interacting serine/threonine kinase 1)
- NFATC1 (nuclear factor of activated T cells 1)
- KCNAB2 (potassium voltage-gated channel subfamily A regulatory beta subunit 2)
- LRRC63 (leucine rich repeat containing 63)
- CSP2 (CS pseudogene 2)
- ERVFRD-1 (endogenous retrovirus group FRD member 1, envelope)
- SGMS2 (sphingomyelin synthase 2)
- TMC2 (transmembrane channel like 2)
- DUSP15 (dual specificity phosphatase 15)
- EIF3CL (eukaryotic translation initiation factor 3 subunit C like)
- AGBL4 (AGBL carboxypeptidase 4)
- OR14A16 (olfactory receptor family 14 subfamily A member 16)
- KCNAB1 (potassium voltage-gated channel subfamily A regulatory beta subunit 1)
- BTBD19 (BTB domain containing 19)
- BTBD18 (BTB domain containing 18)
- FAM161B (FAM161 centrosomal protein B)
- YY2 (YY2 transcription factor)
- AGTR1 (angiotensin II receptor type 1)
- DIS3L (DIS3 like exosome 3'-5' exoribonuclease)
- SERTM1 (serine rich and transmembrane domain containing 1)
- CFAP54 (cilia and flagella associated protein 54)
- TUBA3D (tubulin alpha 3d)
- SFTPD (surfactant protein D)
- DNAH2 (dynein axonemal heavy chain 2)
- NPB (neuropeptide B)
- TRIM73 (tripartite motif containing 73)
- AOC3 (amine oxidase copper containing 3)
- CH25H (cholesterol 25-hydroxylase)
- TIGD6 (tigger transposable element derived 6)
- FAM133A (family with sequence similarity 133 member A)
- PCDHGA4 (protocadherin gamma subfamily A, 4)
- MLANA (melan-A)
- ADGRD2 (adhesion G protein-coupled receptor D2)
- CNGB3 (cyclic nucleotide gated channel subunit beta 3)
- TPTE2 (transmembrane phosphoinositide 3-phosphatase and tensin homolog 2)
- FCRLB (Fc receptor like B)
- ABCB1 (ATP binding cassette subfamily B member 1)
- MRLN (myoregulin)
- NIBAN3 (niban apoptosis regulator 3)
- LOC122526780 (uncharacterized LOC122526780)
- FLACC1 (flagellum associated containing coiled-coil domains 1)
- CNTFR (ciliary neurotrophic factor receptor)
- COL11A2 (collagen type XI alpha 2 chain)
- DPPA2 (developmental pluripotency associated 2)
- CXCL3 (C-X-C motif chemokine ligand 3)
- MRAP2 (melanocortin 2 receptor accessory protein 2)
- CCDC102A (coiled-coil domain containing 102A)
- DPY19L2 (dpy-19 like 2)
- ZNF570 (zinc finger protein 570)
- TRMT2A (tRNA methyltransferase 2A)
- ZSCAN20 (zinc finger and SCAN domain containing 20)
- TYMP (thymidine phosphorylase)
- PAXBP1 (PAX3 and PAX7 binding protein 1)
- VPS37B (VPS37B subunit of ESCRT-I)
- UBE2C (ubiquitin conjugating enzyme E2 C)
- ZNRF3 (zinc and ring finger 3)
- SCN4B (sodium voltage-gated channel beta subunit 4)
- BTN3A2 (butyrophilin subfamily 3 member A2)
- TLN1 (talin 1)
- NHERF2 (NHERF family PDZ scaffold protein 2)
- BAZ2B (bromodomain adjacent to zinc finger domain 2B)
- TPBG (trophoblast glycoprotein)
- FAM169A (family with sequence similarity 169 member A)
- SLC27A5 (solute carrier family 27 member 5)
- GCN1 (GCN1 activator of EIF2AK4)
- CSTF2 (cleavage stimulation factor subunit 2)
- XPNPEP3 (X-prolyl aminopeptidase 3)
- CCNF (cyclin F)
- GNB3 (G protein subunit beta 3)
- MAU2 (MAU2 sister chromatid cohesion factor)
- PRR5 (proline rich 5)
- SPAG16 (sperm associated antigen 16)
- KCNB1 (potassium voltage-gated channel subfamily B member 1)
- CYTH2 (cytohesin 2)
- UBE2G1 (ubiquitin conjugating enzyme E2 G1)
- SLC33A1 (solute carrier family 33 member 1)
- ABCG4 (ATP binding cassette subfamily G member 4)
- JDP2 (Jun dimerization protein 2)
- VWA5A (von Willebrand factor A domain containing 5A)
- NCOA2 (nuclear receptor coactivator 2)
- DBNDD2 (dysbindin domain containing 2)
- FRMPD4 (FERM and PDZ domain containing 4)
- ENTPD5 (ectonucleoside triphosphate diphosphohydrolase 5)
- REV3L (REV3 like, DNA directed polymerase zeta catalytic subunit)
- ACTA1 (actin alpha 1, skeletal muscle)
- CREG2 (cellular repressor of E1A stimulated genes 2)
- CNBD1 (cyclic nucleotide binding domain containing 1)
- CSPP1 (centrosome and spindle pole associated protein 1)
- COP1 (COP1 E3 ubiquitin ligase)
- LAT (linker for activation of T cells)
- PLAT (plasminogen activator, tissue type)
- NGEF (neuronal guanine nucleotide exchange factor)
- KIT (KIT proto-oncogene, receptor tyrosine kinase)
- ILDR1 (immunoglobulin like domain containing receptor 1)
- IMP4 (IMP U3 small nucleolar ribonucleoprotein 4)
- PDSS2 (decaprenyl diphosphate synthase subunit 2)
- L1CAM (L1 cell adhesion molecule)
- DCPS (decapping enzyme, scavenger)
- METTL3 (methyltransferase 3, N6-adenosine-methyltransferase complex catalytic subunit)
- SIDT2 (SID1 transmembrane family member 2)
- TMEM130 (transmembrane protein 130)
- MRPS10 (mitochondrial ribosomal protein S10)
- TANGO6 (transport and golgi organization 6 homolog)
- TRIM41 (tripartite motif containing 41)
- PPP1R35 (protein phosphatase 1 regulatory subunit 35)
- PNKD (PNKD metallo-beta-lactamase domain containing)
- SMARCAL1 (SNF2 related chromatin remodeling annealing helicase 1)
- XKR6 (XK related 6)
- EFHB (EF-hand domain family member B)
- ZNF548 (zinc finger protein 548)
- UNC13B (unc-13 homolog B)
- ACADM (acyl-CoA dehydrogenase medium chain)
- ETV3 (ETS variant transcription factor 3)
- VPS33A (VPS33A core subunit of CORVET and HOPS complexes)
